Organism: Homo sapiens
Source: Harmonizome dataset Carcinogenome Chemical Perturbation Carcinogenicity Signatures
Set type: small molecule perturbation
Association: gene-small molecule perturbation associations by differential expression of gene following small molecule perturbation
Measurement: gene expression by L1000 assay

Increased expression (74):
- WIF1 (Wnt inhibitory factor 1)
- STK25 (serine/threonine kinase 25)
- KIF5C (kinesin family member 5C)
- CHMP6 (charged multivesicular body protein 6)
- ABL1 (ABL proto-oncogene 1, non-receptor tyrosine kinase)
- DNAJB2 (DnaJ heat shock protein family (Hsp40) member B2)
- TXNRD1 (thioredoxin reductase 1)
- IFRD1 (interferon related developmental regulator 1)
- GLRX (glutaredoxin)
- KLHL21 (kelch like family member 21)
- SQSTM1 (sequestosome 1)
- RBM28 (RNA binding motif protein 28)
- HDLBP (high density lipoprotein binding protein)
- HMOX1 (heme oxygenase 1)
- STC2 (stanniocalcin 2)
- NAV3 (neuron navigator 3)
- FARP2 (FERM, ARH/RhoGEF and pleckstrin domain protein 2)
- NBAS (NBAS subunit of NRZ tethering complex)
- USP20 (ubiquitin specific peptidase 20)
- FAAP100 (FA core complex associated protein 100)
- CCNA1 (cyclin A1)
- SH3GLB2 (SH3 domain containing GRB2 like, endophilin B2)
- STAP2 (signal transducing adaptor family member 2)
- DYNC1I2 (dynein cytoplasmic 1 intermediate chain 2)
- ASB6 (ankyrin repeat and SOCS box containing 6)
- LTN1 (listerin E3 ubiquitin protein ligase 1)
- FOXK2 (forkhead box K2)
- CRCT1 (cysteine rich C-terminal 1)
- NEDD4L (NEDD4 like E3 ubiquitin protein ligase)
- JMJD7 (jumonji domain containing 7)
- SPHK1 (sphingosine kinase 1)
- FBXO2 (F-box protein 2)
- ACADVL (acyl-CoA dehydrogenase very long chain)
- VPS37C (VPS37C subunit of ESCRT-I)
- CNPPD1 (cyclin Pas1/PHO80 domain containing 1)
- KRT16 (keratin 16)
- ANKRD27 (ankyrin repeat domain 27)
- ADGRD2 (adhesion G protein-coupled receptor D2)
- NDUFS1 (NADH:ubiquinone oxidoreductase core subunit S1)
- SIL1 (SIL1 nucleotide exchange factor)
- MICAL1 (microtubule associated monooxygenase, calponin and LIM domain containing 1)
- SIRT1 (sirtuin 1)
- GSTT1 (glutathione S-transferase theta 1)
- MACF1 (microtubule actin crosslinking factor 1)
- LGALSL (galectin like)
- TALDO1 (transaldolase 1)
- FKBP1B (FKBP prolyl isomerase 1B)
- ATG4B (autophagy related 4B cysteine peptidase)
- CLUH (CLUH binding protein of NUMT mRNA)
- YARS1 (tyrosyl-tRNA synthetase 1)
- DUSP5 (dual specificity phosphatase 5)
- CHEK2 (checkpoint kinase 2)
- PLBD1 (phospholipase B domain containing 1)
- GDF2 (growth differentiation factor 2)
- MARK3 (microtubule affinity regulating kinase 3)
- FMO1 (flavin containing dimethylaniline monoxygenase 1)
- DIXDC1 (DIX domain containing 1)
- CYP2W1 (cytochrome P450 family 2 subfamily W member 1)
- SLC36A1 (solute carrier family 36 member 1)
- ACVR1 (activin A receptor type 1)
- TACC2 (transforming acidic coiled-coil containing protein 2)
- PLD2 (phospholipase D2)
- RASAL2 (RAS protein activator like 2)
- PDIA2 (protein disulfide isomerase family A member 2)
- AGL (amylo-alpha-1,6-glucosidase and 4-alpha-glucanotransferase)
- TMEM40 (transmembrane protein 40)
- CYP27A1 (cytochrome P450 family 27 subfamily A member 1)
- C2CD2 (C2 calcium dependent domain containing 2)
- DNTTIP2 (deoxynucleotidyltransferase terminal interacting protein 2)
- ZNF516 (zinc finger protein 516)
- LPAR1 (lysophosphatidic acid receptor 1)
- KRT31 (keratin 31)
- GLRB (glycine receptor beta)
- TRMT11 (tRNA methyltransferase 11)

Decreased expression (64):
- CCNB1 (cyclin B1)
- PSMD10 (proteasome 26S subunit, non-ATPase 10)
- SLC35F2 (solute carrier family 35 member F2)
- LSM5 (LSM5 homolog, U6 small nuclear RNA and mRNA degradation associated)
- ANXA3 (annexin A3)
- ADH5 (alcohol dehydrogenase 5 (class III), chi polypeptide)
- KCNK1 (potassium two pore domain channel subfamily K member 1)
- TOMM20 (translocase of outer mitochondrial membrane 20)
- SNRPE (small nuclear ribonucleoprotein polypeptide E)
- RBM34 (RNA binding motif protein 34)
- NLRP4 (NLR family pyrin domain containing 4)
- RFC4 (replication factor C subunit 4)
- TOP2A (DNA topoisomerase II alpha)
- RAB4A (RAB4A, member RAS oncogene family)
- TP53RK (TP53 regulating kinase)
- MAD2L1 (mitotic arrest deficient 2 like 1)
- DDIT4 (DNA damage inducible transcript 4)
- MS4A4A (membrane spanning 4-domains A4A)
- PLK1 (polo like kinase 1)
- LEMD3 (LEM domain containing 3)
- UBR7 (ubiquitin protein ligase E3 component n-recognin 7)
- ATL2 (atlastin GTPase 2)
- SNRPF (small nuclear ribonucleoprotein polypeptide F)
- ANKRD10 (ankyrin repeat domain 10)
- GRAMD1B (GRAM domain containing 1B)
- KIF20A (kinesin family member 20A)
- FOXJ2 (forkhead box J2)
- NUP62CL (nucleoporin 62 C-terminal like)
- NSA2 (NSA2 ribosome biogenesis factor)
- MNX1 (motor neuron and pancreas homeobox 1)
- SNRPB2 (small nuclear ribonucleoprotein polypeptide B2)
- SRP9 (signal recognition particle 9)
- CTNNAL1 (catenin alpha like 1)
- NUP37 (nucleoporin 37)
- GGPS1 (geranylgeranyl diphosphate synthase 1)
- PRKCB (protein kinase C beta)
- APEX1 (apurinic/apyrimidinic endodeoxyribonuclease 1)
- SLC25A5 (solute carrier family 25 member 5)
- AIDA (axin interactor, dorsalization associated)
- TM2D3 (TM2 domain containing 3)
- MCTS1 (MCTS1 re-initiation and release factor)
- H2AZ1 (H2A.Z variant histone 1)
- LIMD1 (LIM domain containing 1)
- HADH (hydroxyacyl-CoA dehydrogenase)
- DMBT1 (deleted in malignant brain tumors 1)
- SLC7A7 (solute carrier family 7 member 7)
- PSME3IP1 (proteasome activator subunit 3 interacting protein 1)
- RPL26L1 (ribosomal protein L26 like 1)
- BIRC5 (baculoviral IAP repeat containing 5)
- AK6 (adenylate kinase 6)
- HMMR (hyaluronan mediated motility receptor)
- GNPAT (glyceronephosphate O-acyltransferase)
- COX7C (cytochrome c oxidase subunit 7C)
- OIP5 (Opa interacting protein 5)
- SPDL1 (spindle apparatus coiled-coil protein 1)
- ARHGAP15 (Rho GTPase activating protein 15)
- CDKN3 (cyclin dependent kinase inhibitor 3)
- MRPL11 (mitochondrial ribosomal protein L11)
- DCLRE1B (DNA cross-link repair 1B)
- SULT1B1 (sulfotransferase family 1B member 1)
- BFAR (bifunctional apoptosis regulator)
- IRF8 (interferon regulatory factor 8)
- F8 (coagulation factor VIII)
- LOC107986346 (mitochondrial import receptor subunit TOM7 homolog)

Gene list: CRCGN015_MCF10A_48H:A13
2-amino-5-(5-nitro-2-furyl)-1,3,4-thiadiazole 96.45 um perturbation at 48 h in MCF10A (Carcinogenome)
